Set: CPC007 HT29 24H-ncgc00188535-01-10.0
Species: Homo sapiens
Database: Enrichr library LINCS L1000 Chem Pert
Set type: genes differentially expressed after treatment with a drug or compound
Resource: https://clue.io/

Up-regulated or higher (51):
NPEPL1, NRP1, ZNF83, PLXDC1, KRT4, PPP1R13L, PPP1R14B, SPPL2B, ZNF91, ERG, PLS3, MNAT1, PPP2R5A, ATF7IP, ATP8B2, RPA1, RPL18, PATJ, SLC29A1, KAZALD1, BMAL1, MAPKBP1, GRM1, SIKE1, TRAM2,
KRT31, ZNF862, SPINK2, SLC3A2, LOX, CIB2, PRPF18, SYNRG, EPHX2, NUDT2, RFPL2, RNASEH2A, NKAPD1, KCNK7, PLXNA1, DOCK2, SRC, ZNF821, PPP1R12B, TM4SF1, SLC30A10, PRX, RREB1, REEP4, PLSCR2,
PLP1

Down-regulated or lower (38):
- ABCC3 (ATP binding cassette subfamily C member 3)
- ADAMTS12 (ADAM metallopeptidase with thrombospondin type 1 motif 12)
- ADRA1A (adrenoceptor alpha 1A)
- AHNAK (AHNAK nucleoprotein)
- APEH (acylaminoacyl-peptide hydrolase)
- APOA1 (apolipoprotein A1)
- ARHGAP25 (Rho GTPase activating protein 25)
- ARMH3 (armadillo like helical domain containing 3)
- B4GALT3 (beta-1,4-galactosyltransferase 3)
- C6orf62 (chromosome 6 open reading frame 62)
- CACNB1 (calcium voltage-gated channel auxiliary subunit beta 1)
- CASKIN2 (CASK interacting protein 2)
- CBLB (Cbl proto-oncogene B)
- CCNC (cyclin C)
- CHML (CHM like Rab escort protein)
- CLN3 (CLN3 lysosomal/endosomal transmembrane protein, battenin)
- COPZ1 (coat protein complex I subunit zeta 1)
- CPNE6 (copine 6)
- CREM (cAMP responsive element modulator)
- DHRS12 (dehydrogenase/reductase 12)
- DKC1 (dyskerin pseudouridine synthase 1)
- DR1 (down-regulator of transcription 1)
- DTNA (dystrobrevin alpha)
- EHD3 (EH domain containing 3)
- EPB41L1 (erythrocyte membrane protein band 4.1 like 1)
- EPCIP (exosomal polycystin 1 interacting protein)
- FLT3 (fms related receptor tyrosine kinase 3)
- GLP2R (glucagon like peptide 2 receptor)
- GNAS (GNAS complex locus)
- GPR22 (G protein-coupled receptor 22)
- HAVCR1 (hepatitis A virus cellular receptor 1)
- HDHD5 (haloacid dehalogenase like hydrolase domain containing 5)
- HEMK1 (HemK methyltransferase 1, mitochondrial release factors N(5)-glutamine)
- KANSL1L (KAT8 regulatory NSL complex subunit 1 like)
- KLC2 (kinesin light chain 2)
- LHX1 (LIM homeobox 1)
- NRG1 (neuregulin 1)
- NVL (nuclear VCP like)
